Organism: Homo sapiens
Source: Enrichr library LINCS L1000 Chem Pert Consensus Sigs
Set type: genes differentially expressed after treatment with a drug or compound
Resource: https://maayanlab.cloud/sigcom-lincs/#/Download

Up-regulated or higher (248):
SAMD4A, PARP2, HGF, SCGB2A1, CDC14B, CA12, CNPY3, CD40, PDZD2, UGP2, TCIM, HOXB2, RCAN2, PRPF4, HBEGF, MERTK, GUSB, RRBP1, GRIA2, CXCL11, ZNF586, FGFR1, FILIP1L, RPS4Y1, IDO1,
PTCH1, ABCA5, MS4A6A, MACF1, LRIG1, RGN, PLS1, NACC2, SORL1, GPM6B, ENAH, SCD, RCBTB2, NT5DC2, ASRGL1, IRAK1, EIF2AK3, CCR2, DLC1, CCDC86, TNFSF10, IARS2, RETREG1, UCKL1, CCL20,
FABP1, MAST2, DLD, AZGP1, PAEP, PLXDC1, MXRA5, RORA, PRDX2, RTN1, SPRY1, GINS1, TUBB2B, SCGB1D2, BAZ2B, ZW10, TCTA, MAN2A1, MORC4, MGLL, HYOU1, ZBTB20, WEE1, SORBS1, VEGFA,
DMD, ZFP36, STXBP6, C2CD5, NAV2, REEP1, AKR1B1, ANXA1, MTMR11, ANKRD10, CNR1, CDC20, LTF, PPP2R1B, ADAT1, MLXIP, LGR4, SEC14L1, SLC26A2, CSRP2, PDLIM1, ALDH1A1, HBB, CYP4B1, RND3,
JADE1, ZNF395, ITGA8, ENPP4, PLAAT4, NFATC3, NOP56, SLIT2, PDGFC, NFIC, ZFP36L1, GAS2, CASP10, ALG8, AGR2, MET, SALL1, KCTD14, ABCG2, IL18, TGFBR3, ADGRL2, CD9, DENND5A, MRPS2,
CTSV, POLR2L, CRYBG3, CAND2, SEMA3E, ZMPSTE24, CEP70, ZBTB18, NID1, SCGB2A2, JAM3, GRAMD1C, LGR5, TMEM41B, NSDHL, EYA2, ME1, CXCL10, SPRED2, PLEKHB1, CEACAM5, DIRAS3, GEM, ASAP2, DENND1B,
HSD17B12, G0S2, MAN1C1, GRAMD2B, PDGFRA, RRM1, JPT2, ODC1, FBLN1, VCL, OSBPL10, GPATCH8, TACC1, KANK1, MEIS2, SEC16A, ENO2, HDHD5, BCHE, CHI3L1, GNAS, MKKS, TCERG1, CUEDC1, PLOD2,
IFRD2, BNIP3, TIMP4, CHL1, MPPED2, PBX3, CP, SYBU, MYOF, PUS7, CAPN2, YTHDF1, SQOR, MYO5C, CD38, AGAP1, PTP4A3, OPTN, CPM, DST, ACSL3, ELOVL5, NXN, TACC2, ATP1A2,
SSR4, RHOA, ITM2C, GOLM1, CAV2, RIC8A, INAVA, DCHS1, HPGD, NOVA1, SNX7, MSX1, LAMC1, FAM120A, CNN3, DBI, MID1, GSAP, ALPP, KLF11, MYO6, SLC2A6, LRP4, PLCE1, TMEM255A,
TNFAIP2, GPD1L, SPP1, NCOA6, TPD52, MTCL1, E2F2, HEY2, GPM6A, ESR1, EPB41L2, DDAH1, FXYD3, TENM1, MAGED1, IL13RA2, SYNM, RXRA, S100A10, CAV1, ZNF91, ITPRID2, UBE2J1

Down-regulated or lower (244):
ATOX1 CEMIP DCP2 APH1A MME TIPARP AQP1 SPAG7 SYT1 NPR3 RMND1 RNF19A NUSAP1 ADGRG6 ATP6V1C1 LYPLA1 TSPAN3 SPINK2 RAD23B FGFR3 CEP170 RSL24D1 ADAMTS1 GRB7 ACOX2
SLC7A11 COMP PLXND1 GNG11 TCF4 MAGEA3 TXNIP MDM2 TESC ALDOB PACSIN3 SERINC5 EIF5A TWF2 CLEC2B OLFM4 DCXR S100A7 GTF2I CNN1 SHOC2 PTGDS PPP1R16B AHR TNFRSF11B
RAB13 RPL35A CXCR4 WFDC1 ATP1A1 ICA1 MS4A1 PDP1 TSC22D1 GATA6 COMT EGR3 PSCA ALDH3B2 TMEM14B MFAP2 CCR7 LMNB1 GAPDH ARL6IP5 ORC1 PCSK1N LSP1 GLOD4 SGPP1
CYP1B1 BID MRPL12 PDZRN3 FKBP10 SCAMP1 NRN1 RFNG DUSP6 PPOX ENG SAMD9 TFPI2 THBS1 ADO TCL1A COPS7A ADRA2A KRT17 LDB2 CTSZ HOMER1 SERPINF1 CLU CST7
PLK1 NMU OLFM1 HMGCS2 MLF1 VASP CXCL12 NARF ABHD17A CLCA1 SLC1A1 BCAM HSD17B2 AP1S1 TSPYL5 SLC16A6 PAN2 STX7 CYB5A TMEM134 TFPI SNAI2 ISG15 EXOC5 MARCKS
TM4SF1 CCT3 MAP7 FCN1 ADAM28 STX1A CD52 RGL1 TMEM267 DAXX COL6A2 BCL2A1 S100A9 CPE PCOLCE INHBA CTSH FUCA1 TCEA1 FSCN1 CTBS CGRRF1 CLDN5 LAD1 LGALS2
SNAP23 ETS2 FST HPCAL1 CPS1 FAH VCAM1 COL5A1 IFI27 PEBP1 DEFA5 EGR2 ENC1 SELL F2RL1 TACSTD2 PRR15L LCN2 DUSP2 CLDN8 ATXN1 SKAP2 GCA RAC3 ALPL
PHACTR1 KMO CDC42 TUSC3 MAL OXLD1 GREM1 POLD4 HSPA4 HSD17B8 RAMP1 PPP4C MMP7 PDCD4 CCDC85B RBBP4 SH3BGRL CRABP2 SRPX HCK CST6 RAP2A PDE1A CCK TMEM158
PDLIM2 GGT1 BACE2 GFOD1 ST6GALNAC2 HIRA PFDN6 PSMD4 ANXA10 SRC APOBEC3A RPL36 BEX4 VNN1 CXCL2 ACTR2 GALNT1 ITPR1 SERPINB2 AK4 PPL CTSD ETFB MAN1A1 SLC38A1
IER3 LSR XPO7 YBX3 TYRP1 TRPM4 DCK DMAC2L COL11A1 PDAP1 GAMT BASP1 DDIT4 ZNF652 PLA2G4A GPR137B CHMP6 BAX TAF9B

Gene list: NSC-405020
